BRD-A37817666_-666_MCF7_6.0_h_10.0_um
Homo sapiens, Harmonizome dataset LINCS L1000 CMAP Signatures of Differentially Expressed Genes for Small Molecules

Set type: small molecule perturbation
Association: gene-small molecule associations by differential expression of gene following small molecule perturbation
Measurement: gene expression by L1000 assay

Increased expression (9):
1060P11.3, CPE, GUCY1A1, H1-2, HYOU1, MKNK1, RNASE1, SCGB2A1, SCGN

Decreased expression (4):
ETV5, F3, MAGED1, SRPX
